Organism: Rattus norvegicus
Source: Enrichr library DrugMatrix
Set type: genes differentially expressed in rat or human cells and tissues after a compound
Resource: https://ntp.niehs.nih.gov/drugmatrix/

Up-regulated or higher (293):
Rcl1, Churc1, Lias, Gadd45a, Pde6d, Cdv3l1, Nptxr, Adh4, Rps6, Ces1c, Ttc1, Ndufb7, Fads1, Cth, Plpp2, Asic3, Ctsl, Col4a1, Tmem254, Ppie, Pigr, Myo1b, Acadm, Slc25a10, Npm1,
Capn15, Serpina3c, Ndufv2, Perp, Mrps5, Ndufs7, Kmt2b, Apeh, Ephx1, Sephs2, Tgfb2, Ppcs, Gbe1, Herpud1, Acsl4, Vdac2, Mbl1, Rsl1d1, Sumo3, Eef1e1, Xdh, Psma6, Yrdc, Psmd2, Rdh11,
Ndufs2, G0s2, Ide, Hadhb, Ghdc, Eef2, Fads2, Psmd6, Pah, Cavin3, Slc38a4, Cyp3a18, Cyp51, Ube2f, Srm, Jagn1, Wbp2, Ugt2b15, Acsm2, Iars1, Pdia5, Slc4a4, Gsta2, Arg1, Cggbp1,
Mrps35, Ltap1, Fahd2a, Pgrmc1, Cbs, RGD1563521, St3gal5, Pold4, Ebp, Kcna2, Ldhal1, PTHR1, Rbck1, Rfx1, Katnbl1, Hmga2, Adh1c, Me1, Guk1, Sc5d, Wdr12, Cyp2c22, Slc26a5, Hsd17b7, Erlin1,
Acadvl, Psmb3, Comt, Adcy4, Usp18, Icam1, Mvk, Btf3, Hspa8, Grpel1, Tp53i13, Acox2, Cpn1, Mgmt, Mat1a, Idi1, Tmem50a, Enpp2, Nr0b2, Rnf10, Pmm2, Gne, Cdc5l, Immt, Tubb4b,
Srek1ip1, Rpsa, Stat3, Sparc, Fabp1, Mkrn1, Cyp7a1, Pabir1, RGD1561181, Rbis, Ciao2a, RGD1565157, Dpys, Afg3l2, Urah, Fdft1, Hadh, Tusc3, Pnpla2, Fam98b, Rnase4, Lrpprc, Copz1, Rpl39, C9,
Fbxw5, Dock9, Serpina3n, Copb1, Tmem14c, Upb1, Rbm25l1, LOC679725, Hsd17b2, Pcbp1, Mrpl17, Dars1, Tox4, Itpa, Inhbe, Pon1, Mgst1, Acaa1b, Sult1e1, Acadl, Hdgfl2, Rapgef4, Utp3, Padi3, Adi1,
Fbxo21, Creg1, Mrps23, Mrps27, Taldo1, Hmgcr, Slc3a2, Rpl23, Hrg, Psmd4, Ccdc86, Snw1, Slco2b1, Ung, Nlgn2, Hsd3b7, Ppp1ca, Pld2, Psmb7, Atp5f1a, Itih3, Ccng1, Psmc1, Rpl32, Vps51,
Slc37a4, Mrpl53, Puf60, Trnt1, Cisd1, Timm13, Ctsf, Hspe1, Spon2, Lss, Aldh3a2, Tprg1l, Lage3, Dapk1, Nit1, Nme3, Stat1, Rai14, Cstb, Mrnip, Fmo5, Nme1, Mvd, Glul, Decr1,
Kpnb1, Pum3, Ndufb8, Pccb, Tarbp2, Tpt1, Lamp1, Gpr12, Rbm8a, Cbfb, Echdc1, Myd88, Adtrp, Ube2b, Atp5mc3, Acat1, Slc25a20, Pxmp4, Atp5f1c, Fabp7, Vkorc1, Eif3g, Uox, Pmvk, Usp5,
Nap1l4, Mrps12, Adam15, Stard10, Glod5, Cs, Rps17, Fasn, Cpt1a, Eif5, Chchd3, C18h18orf32, Sod1, Tgfa, Smad5, Bckdhb, Acsl1, Tbca, Rps20, Sec23b, Mrps14, Ccs, Amacr, Rsad2, Eef1b2,
Jade1, Use1, Apoa1, Psma4, Prkd3, Acaa2, Ehhadh, Eif2s1, Msmo1, Mgat3, Dus1l, Hmgcs1, Rab17, Ankrd10, Acss2, Eif2s2, Rps19, Hacl1

Down-regulated or lower (307):
Hspa5, Spp2, Csad, LOC302085, LOC120101643, Ftcd, Cyp1a2, Sdf2l1, Anpep, Tram1, Gnpnat1, Ugdh, Spc24, Cdh17, Irf2bpl, Gjd2, Creld2, Pgk1, Ndufb11, Pdia3, Cela1, Serp1, Chka, Papss2, Lamp2,
Nsdhl, UGT1A6, Gc, Ugp2, Serpind1, Aspg, C1qa, Hsd17b6, Acta2, Maob, Plg, Sar1b, Msrb1, Isca2, Aadac, Unc5a, Snrnp25, Dhtkd1, Cyp2e1, Slc22a7, Crot, Mdh2, Prph, Abi1, Tmed2,
Gstm1, Gsta3, C5l1, Kank1, Smpd1, Erp29, Hp, Phb2, Nipsnap1, Ctsc, Mal2, Tars1, RGD1309362, Nt5e, Ddc, Stt3b, Helz2, Cyp17a1, Mpst, Swi5, Slc25a25, Sdc2, Tuba1b, Pemt, Arhgef19, Os9,
Agxt2, Prelid1, Ca3, Htra1, Mif, Ei24, Tacr1, Marchf6, Cyb5a, Eci3, Ankrd13c, Map2k5, G6pc1, Ppa1, Ang, St3gal6, Azgp1, Stmp1, Asgr1, Gck, Apoa2, Cfi, Stac3, Alb, Slc25a3,
Cyp3a23-3a1, Adamts1, Baat, Gk, Agt, Ppp1r3c, Grhpr, Alcam, Manf, Acp3, Tsku, Ctsh, Prdx4, Rpl10, Sdhb, Mpc1, Vtn, Arap1, Cxcl12, Abhd14b, Ece1, Clpx, Slc27a2, HSD3B, Slc22a1,
Cmpk1, Depp1, Zfand6, Cops9, Mgat4b, Popdc2, Srd5a1, Rab38, C4bpa, Emc3, Insig2, Apoa5, Rpl10a, Slpi, Csrp1, CES5, Phlda3, Dnase1l3, Ubl3, Rnaset2, Sqor, Akr7a3, Atp5po, Tent2, Prdx1,
Slc25a30, Kmo, Slc40a1, Naxd, Gjb1, Ammecr1l, Cyp2c6, Psme1, Uqcrh, Smagp, Napa, Pecr, Rps15, P4hb, Itih4, Gnmt, Slco1a1, Znrf1, Gucy1b2, Sult2a1, Tmed7, Xpo7, Dnajc3, Slc38a3, Crem,
Rps8, Pts, Cdk1, Ccl6, Rpl29, Abca8a, Serping1, Hhex, Pdia4, Aadat, C1s, Cyp2a2, Bach1, Tmem135, Dram2, Gamt, Cd74, Pnrc1, Mtch2, Cept1, Wfdc2, Atp5mc1, Nqo1, C1qb, Rbp1,
Cdip1, Hao2, Cyp4f6, Serf2, Cd63, Rpl12, Cd36, Slc19a2, Slc16a1, Cp, Dpyd, Vegfa, Slc10a1, Nr1h4, Gckr, Cd14, Usp3, Enpp3, Rida, F10, Bola1, Avpr1a, Tat, Apoc1, Nit2,
Echdc2, Cdo1, Tcp1, Proc, Hprt1, Pck1, Carhsp1, Tmed10, Rcbtb2, Tm4sf4, Tsen34, Sigmar1, Mtarc2, C2, Diaph1, Igfbp3, Tyrobp, Babam2, Cdh1, Akr1a1, Tmed9, Cpb2, Dgat2, Abcc6, Adora3,
Nfe2l2, Serpina10, Fbp1, Tst, C4bpb, Tmem176a, Rrp7a, Zfp36l1, Slc39a8, Tmem205, Akr1c14, Asgr2, Cyp2c11, Slc22a18, Gsr, Tmbim6, Serpina3m, Pgrmc2, Apcs, Cxxc5, Rnf8, RT1-Da, Fth1, Tgm2, Nrep,
Gclc, Notch2, Bmal1, Rnf128, Dio1, Selenop, Bsg, Apoe, Cdc50a, Stmn1, Prodh2, Nipsnap3a, Osgin1, Kynu, Srsf5, Ephx2, Sub1, Sult1a1, Ahcy, Dnajc15, Osbpl9, Pon2, C3, Oaf, Pawr,
Cebpa, Pkdcc, Selenof, Retsat, Dynlt3, Alad

Gene list: Gemfibrozil-100 mg/kg in Corn Oil-Rat-Liver-1d
